Virus-Specific H2-Db-Gp33-41 Psgl-1 Cl GSE80113 1
Mus musculus, Enrichr library RNAseq Automatic GEO Signatures Mouse

Study: GSE80113
Set type: genes differentially expressed between conditions of a GEO RNA-seq study

Up-regulated or higher (250):
1700025G04Rik, Abcb1a, Abcg1, Abcg3, Abhd14b, AC133103.2, Acss1, Acss2, Adam8, Adgre5, Adgrg5, Agtrap, Als2cl, Antxr2, Apobr, Apoc2, Aqp9, Arhgef12, Arl4c, Arl5c, As3mt, Asb2, Atosb, Atp10d, Bhlha15,
Cacna2d4, Camk1d, Camk2n1, Camsap2, Card6, Ccl5, Ccpg1, Ccr2, Ccr5, Cd300e, Cd5l, Cdhr1, Cerk, Chil5, Cish, Ckb, Clcf1, Cmklr1, Cnga1, Coxfa4l3, Creb3l2, Crebl2, Crim1, Ctla2a, Cx3cr1,
Cyp17a1, Cyria, Dapk2, Dbn1, Dbndd2, Ddx3y, Dennd3, Dlg4, Dock5, Dse, Dtx4, Dusp7, Egr1, Eif2s3y, Elovl7, Epsti1, Esrp2, Eya2, F13a1, Fam131b, Fasl, Fbxl20, Fcgr2b, Fcgrt, Fgd6,
Fhip1b, Fosl2, Foxo3, Frat1, Furin, Gab3, Gabarapl2, Gadd45b, Galnt10, Gas7, Gm12783, Gm14165, Gm14253, Gm14519, Gm14760, Gm15459, Gm5575, Gm6352, Gm6733, Gm7592, Gm8199, Gm8730, Gm8752, Gm9625, Gm9726,
Gpc1, Gpr15lg, Gpx8, Gramd2b, Grina, Grk5, Gzmm, H2-Q10, Heatr9, Hid1, Hopx, Hs6st1, Icam1, Id2, Ier2, Ier3, Ier5, Ifitm1, Ifitm10, Ighv1-2, Il7r, Irak3, Itga1, Itgax, Itgb2,
Jak1, Junb, Jup, Kcnj8, Kdm5b, Kdm5d, Klf13, Klf3, Klhl6, Klrb1c, Klre1, Klrg1, Lats2, Lilrb4b, Lmna, Lrrc75b, Ly6a2, Ly6c2, Lyz2, Mal, Marchf3, Med12l, Mib2, Mindy1, Msi1,
Mthfr, Myadm, Mylip, Neurl3, Nfil3, Nfkbia, Nhsl2, Nod1, Notch2, Notch3, Npc2, Nr4a1, Parp16, Pea15a, Phf1, Phf21a, Pink1, Plcb2, Plekha6, Plod1, Pltp, Pnpla7, Ppp1r15a, Mbp, Prkab2,
Prkx, Prrg4, Ptpre, Pvr, Qpct, Ralgds, Rap2a, Rapgef2, Rara, Rasgrf2, Rasgrp1, Rasl11a, Rhbdf2, Rnf19b, Rnf26rt, Rplp0-ps1, Rrad, Rras, Rsu1, Rtl5, Runx1, Rxra, S1pr5, Satb1, Selenon,
Sema4f, Sgk1, Sgms1, Slc20a1, Slc2a3, Slc35e4, Slc49a4, Slc9a9, Slco3a1, Smad7, Smox, Srcin1, St3gal4, Stard10, Stbd1, Stx2, Tbkbp1, Tcp11l2, Tef, Tk2, Tle1, Tlr12, Tm6sf1, Tmem151a, Tob1,
Tom1, Tppp3, Trav10n, Trav7-2, Trim46, Ttc39c, Ttyh3, Txnip, Usp2, Uty, Vipr1, Vsir, Wdfy1, Wdr13, Wdr95, Wfikkn2, Wsb2-ps, Yes1, Ypel3, Zc3h12a, Zeb2, Zfp652, Zfp831, Znrf3, Zyx

Down-regulated or lower (250):
2900026A02Rik, Adgrg1, Adk, Aicda, Akap19, Akr1b8, Alms1, Ank3, Arhgap11a, Arhgap19, Armcx4, Art3, Aspm, Atad5, Atp2b2, Rad54l, Aunip, Aurka, Bard1, BC055324, Bcat1, Birc5, Bora, Brca1, Brip1,
Btnl5-ps, Bub1, Bub1b, C1qbp, Ca12, Ccdc18, Ccna2, Ccnb1, Ccnb2, Cd109, Cd160, Cdc14a, Cdc25c, Cdc6, Cdc7, Cdca2, Cdca5, Cdca7, Cdca8, Cdk1, Cdkn3, Cenpa, Cenpe, Cenpf, Cenph,
Cenpi, Cenpn, Cep55, Chek1, Chn2, Chst2, Chtf18, Cip2a, Ckap2, Ckap2l, Clspn, Cmpk2, Cpt1a, Crppa, Dcun1d4, Ddit4, Decr1, Dhfr, Diaph3, Dscc1, Dusp4, Dut, E2f7, E2f8, Ect2,
Ephx1, Ercc6l, Erdr1x, Esco2, Exo1, Ezh2, Fabp5, Fancd2, Fanci, Fbxo5, Fignl1, Fkbp5, Gen1, Gins1, Gins3, Gm13461, Gm14569, GM20390, Gm2606, Gm7895, Gm9517, Gpsm2, Gtf2ird1, Gucy1a1, Gucy1b1,
H2ac19, H4c9, Hmgb3, Hmgn2, Hmmr, Hook1, Ifi27l2a, Igf2bp3, Ikzf2, Impdh2-ps, Inpp4b, Itih5, Izumo1r, Jpt2, Kif11, Kif14, Kif15, Kif20a, Kif20b, Kif23, Kif4, Kit, Knstrn, Kntc1, Kpna2,
Lad1, Lag3, Lclat1, Lrig1, Lrr1, Mad2l1, Map2, Mastl, Mcm10, Mcm8, Melk, Mid1, Mid1-ps1, Mis18bp1, Mki67, Mthfd1, Myb, Nasp, Ncapg, Ncapg2, Ncaph, Ndc80, Neb, Neil3, Nek2,
Nos1, Nuf2, Nup37, Nusap1, Oip5, Orc1, Orc6, Pacsin1, Parpbp, Pbk, Pclaf, Pdcd1, Phf11c, Plk1, Plxdc2, Plxna3, Pole2, Polq, Ppa1, Ppic, Prc1, Prim1, Prim2, Prr11, Prr5,
Psat1, Psmc3ip, Ptpn13, Ptrh1, Rad51ap1, Rad54b, Ranbp1, Ranbp17, Rapgef5, Rfc4, Rnf26, Rplp0, Rps2-ps13, Rrm1, Rrm2, Sapcd2, Tdh, Selplg, Sema4c, Sgo1, Sgo2a, Shcbp1, Shmt1, Ska1, Ska3,
Slamf6, Slc25a13, Slc43a3, Slfn3, Smc2, Spc25, Spdl1, Spock2, Spry2, St14, Steap3, Stil, Stk39, Syce2, Synpo, Tacc2, Tacc3, Tfdp1, Timp2, Tipin, Tk1, Tmprss13, Tnfrsf9, Tnfsf4, Top2a,
Tox, Tox2, Tprg1, Tpx2, Trgc2, Trip13, Trp63, Trpm1, Ttk, Tubb4b, Tube1, Ubash3b, Ube2c, Uchl3, Ung, Vat1l, Vax2, Wdhd1, Wee1, Rad51, Zan, Zbtb32, Zfp280b, Zgrf1, Zwilch
